# 2-Acetylaminofluorene-30 mg/kg in CMC-Rat-Liver-3d

Organism: Rattus norvegicus
Source: Enrichr library DrugMatrix
Set type: genes differentially expressed in rat or human cells and tissues after a compound
Resource: https://ntp.niehs.nih.gov/drugmatrix/

Up-regulated or higher (313):
Abcb11, Abcc2, Acaa1b, Acaa2, Acad8, Acadm, Acadvl, Acsl3, Adh1c, Adi1, Adss2, Adtrp, Auh, Ahcy, Akr1d1, Akr7a3, Alad, Aldh3a2, Anapc5, Anpep, Aox1, Apoe, Apoo, Arf5, As3mt,
Asgr2, Tat, Atp5f1c, Atp5f1d, Atp5mc2, Atp5mc3, Atp5mf, Atp5pb, Atp5po, Atp6v1f, Babam2, Bax, Bcap31, Bola3, Bsg, Btg2, C18h18orf32, C1qb, C5h1orf210, Canx, Ccng1, Ccs, Cd74, Cdh1, Cdh17,
Cdkn1a, Cdkn1c, Cela1, Chkb, Chmp5, Chpt1, Cib1, Cltc, Clu, Cmbl, Cmc1, Cmpk1, Cnn3, Comtd1, Cops6, Cox5a, Cpeb4, Cr1l, Crym, Csad, Cth, Cyb5a, Cyb5b, Cycs, Cyp2c22,
Cyp2c6, Cyp2e1, Cyp3a18, Cyp3a23-3a1, Cyp4f6, Cyp51, Cyp7a1, Dcxr, Ddx27, Decr1, Depp1, Dhrs1, Dhrs3, Dio1, Dlat, Dnaja2, Dnajc3, Dstn, Dusp11, Ebpl, Ei24, Eif4a1, Enc1, Enpp2, Ephx1,
Ephx2, Esd, Etf1, Exosc4, Fam162a, Fat1, Fbxw11, Fgf9, Fh, Fkbp1a, Fth1, Gadd45a, Gamt, Gars1, Gchfr, Gck, Gclm, Gdi2, Glrx3, Grpel1, Gsta2, Gstm1, Gsta3, Gstp1, Gstt1, Gstt3,
Hadhb, Havcr1, Hectd1, Higd2a, HIST1H4B, Hmgcs1, Hprt1, Hsd17b12, HSD3B, Hsd3b7, Hspe1, Icam1, Idi1, Ifrd1, Khk, Lamp1, Lamtor2, Lamtor4, Laptm4b, Larp4b, Ldha, Ldhal1, Lig4, LOC302085, Lrpprc,
Lyplal1, Mal2, Manf, Maob, Masp2, Mbl1, Mcee, Mdh2, Mgmt, Micos10, Mif, Mpc1, Mpnd, Mpst, Mrpl16, Mrpl53, Mrps14, Mrps25, Mrps35, Msmo1, Msrb1, Mtarc2, Mybl2, Myh9, Ndufa10l1,
Ndufa5, Ndufb10, Ndufb11, Ndufb7, Nek6, Nek7, Nfe2l2, Nhej1, Ninj1, Nipsnap3a, Nlgn2, Nme1, Npc2, Nr1h4, Orm1, Osbpl9, Osgin1, Pacc1, Papolb, Park7, Pck1, Pcyt2, Pdia5, Pemt, Pgls,
Pgrmc1, Phlda3, Pias3, Pigr, Pip4p2, Plaat3, Plbd2, Plg, Plk2, Pnrc1, Pnrc2, Polr2i, Ppm1a, Prcp, Prdx1, Prdx2, Prelid1, Psmb7, Psme1, Rab11a, Rack1, Rad23b, Rdh16, Rdh5, Rfc1,
RGD1561181, RGD1564906, RGD1565157, Rhoc, Rnasek, Rnf128, Rnf130, Rnf139, Rnf181, Rnf19a, Rnf5, Rpl10, Rpl23, Rpl32, Rpl39, Rpl6, Rps10, Rps11, Rps15, Rps19, Rps6, Rpsa, Samm50, Sdcbp, Sec11a,
Sec11c, Selenop, Sephs2, Serpina10, Serpina3n, Skap2, Slc22a1, Slc22a18, Slc25a20, Slc25a25, Slc25a3, Slc27a2, Slc2a2, Slc39a4, Slc40a1, Slc6a13, Smad5, Snx3, Sod1, Sorbs1, Spp2, Srsf11, Srsf5, Ssna1, Ssr2,
Ssr4, Stard10, Stradb, Stt3b, Sulf2, Tbca, Tcea3, Tgm2, Timm13, Timm23, Tm4sf4, Tmed10, Tmem126a, Tmem14c, Tmem205, Tmem256, Tmem53, Tmem9b, Tpt1, Trappc13, Tyrobp, Ubl3, Ubqln1, Ubr5, Ugdh,
UGT1A6, Ugt2b15, Upb1, Urah, Use1, Vdac2, Vps29, Vps36, Wbp2, Xylb, Ywhah, Zfp36

Down-regulated or lower (287):
Ube2b, Fads2, Cavin3, Stap2, Hacl1, Cp, Cdk1, Polg2, Fetub, Serpina3m, Cd14, Hp, Rps3a, Nt5e, Rida, Herpud1, C17h6orf62-ps1, Stac3, Rps17, Insig2, Fmo3, Clpx, Psma5, Lipc, Acly,
Aspg, Fabp1, Acss2, Os9, Itih3, Psmb4, G0s2, Sparc, Dmgdh, Eci3, Rbbp7, Mat1a, Baat, Nudt4, Rab3ip, Napa, Stat2, Ankrd46, Sult2a1, F10, Pitpnb, Ugp2, Mgat3, Ang, Tmed7,
Hsd17b6, Capn15, Pnp, Optn, Lyve1, Ibsp, Oas1k, Rab17, Cmtr1, Sert1, Pon1, Psmb10, Tacr1, Ftcd, Ethe1, Selenbp1, Hspa8, Tst, Ndufv2, Plpp3, Sult1a1, C1s, Mdh1, Glul, Degs1,
Apcs, Ca3, Itih4, Ca5a, Creg1, Irf7, Hmgb1, Apoa5, Sypl1, Fmo5, Timm8a1, Tmpo, Cyp1a2, Fbp1, Mrps31, Cfi, Apoa2, Selenoh, Acsl1, Sub1, Fgb, Pdia3, Mgst1, CES5, Hsd17b10,
Nme2, Amacr, LOC685548, Ifngr1, Tmbim6, Rarres2, Rcl1, Mrfap1, Sult1e1, Cisd1, Cops9, SULT1C1, Nupr1, Ran, Carhsp1, Wbp1l, Apoc1, Sds, C10h5orf15, Pabir1, Akr1c14, Eef1b2, Banf1, Adhfe1, Cd302,
Cpb2, C1qbp, Retsat, Inmt, Eif5, Rbis, Pmvk, Nipsnap1, Pc, Ece1, Popdc2, Pah, Prdx4, Ube2l6, Hao2, Fmo1, Il33, Kdelr2, Uqcrh, Perp, Rps20, Pfkfb1, Mgat4b, Avpr1a, Egfr,
Cept1, Cpt1a, Echdc2, Serpina3c, Sdhb, C9, Dapk1, Sqor, Gnmt, Fam120a, Abcc6, Tmt1a, Pbld1, Map2k5, Mrpl41, Arl6ip5, Bri3, Rps8, Hadh, Scarb1, Stmn1, P4hb, Hmga2, Yars1, Arap1,
Pgap6, Zfp36l1, Akt2, Rbp1, Gc, Pecr, Serpind1, Swi5, Acy1, Tmem50a, Klkb1, Hspa5, Ntmt1, Alb, Fbxo7, Sdc2, Pxmp2, Nrep, Pttg1ip, Ybx3, Ppif, Vtn, Rpl10a, Gckr, Dars1,
Bkgd, Tmem147, Tram1, Gbe1, Dpyd, Fasn, C3, Usp18, Mrps5, Ptpn21, Lcat, Tfrc, Dgat2, Rnase4, Timm10, Isca2, Alas2, Nit1, Kcna2, Zfhx4, Otc, Tmed9, Srd5a1, Prph, Prodh2,
Slc10a1, Amfr, Grhpr, Cxcl12, Ppa1, Agt, Cdc50a, Hal, Acp2, Ip6k1, Slc25a30, Tmem183a, Glod5, Nlrp6, Clp1, Hnrnpm, Prodh1, Fads1, Hspb8, Kmo, Slc19a2, Marchf6, Hsd17b2, Slco2b1, Vkorc1,
Inhbe, Irak1, Pklr, Csrp1, Cyp2c11, Xpo7, Chdh, Ammecr1l, Gls2, Rcbtb2, Shmt2, Rpl12, Papss2, Tubb4b, Haao, Cdo1, Echs1, Serping1, Nsdhl, Phb2, Emc3, Comt, Nptxr, Cyp2a2, Hrg,
Azgp1, Tsc22d1, F5, Nit2, Lman1, Macrod1, Pmpca, Eif2s2, Tmem176a, Atp5f1a, Aadat, Pts
